Organism: Homo sapiens
Source: Enrichr library L1000 Kinase and GPCR Perturbations
Set type: genes differentially expressed after knockdown, knockout, mutation or overexpression of the named gene
Resource: https://clue.io/

Up-regulated or higher (300):
ACR, ACRV1, ACTR5, ADGRE2, AFF3, AKT2, ANAPC2, ANKMY1, APBA3, APEX1, APEX2, APOBEC1, APOC4, ARHGEF15, ASIP, ATP4A, AVP, B3GAT3, BICD2, BMP3, BTRC, CAB39L, CACNA1E, CCDC170, CCT8L2,
CCZ1, CD180, CDADC1, CDCA4, CDH4, CDON, CELF1, CEP68, CFAP69, CLPB, CNNM2, COLEC12, CUEDC1, CUL7, CXXC4, CYP2F1, CYP3A43, DCAF16, DCAF4, DDB1, DET1, DHODH, DHRS12, DIS3, DISC1,
DLG4, DLGAP4, DNAJB2, DNAJC15, DNAJC4, DRC3, DROSHA, DTNA, DTNB, EBLN2, ECE1, EEF1AKMT2, EEF2KMT, EIF4EBP1, ELP5, ENGASE, ETAA1, ETV3, FAM50B, FCRL2, FN3K, FZD10, GAD2, GDF11, GGTLC2,
GIT2, GJB1, GON4L, GOSR1, GPR3, GRIA1, GRIA4, GRIN2A, GTF3C5, GUCY1A2, H3C6, HCG4, HCG9, HDC, HHIPL2, HILPDA, HLA-E, HLCS, HOXA7, HSPA12A, HSPA4L, HUWE1, HYDIN, IDH3B, IFNA14,
IGHMBP2, IL21, INPP5D, IRF3, IRF4, IVD, JHY, KCNIP2, KCNJ10, KCNJ9, KCNQ3, KDM4A, KDM8, KEL, KIF13A, KLHL35, KPTN, KRT19P2, KRT33A, LATS1, LFNG, LHCGR, LOC100130331, LOC100131825, LOC100506571,
LOC155060, LOC157627, LRP1B, LZTS1, MAGI2, MAP1A, MAPK4, MAPK8IP3, MASP2, MAST2, MED25, MED28, MEPE, METTL8, MFAP5, MGAT5, MGC2752, MKLN1, MLPH, MLST8, MRM3, MRNIP, MRPL46, MRPS2, MTUS1,
MUL1, MYC, MYO9B, NBR2, NDRG1, NDUFS7, NFE2, NFKBIE, NFYA, NLGN1, NME6, NPRL3, NSUN6, NUP188, NYX, OCLM, OGFR, OGG1, OPRL1, OR12D3, OR2H2, OR7E24, OR7E36P, OVOL1, OXLD1,
PA2G4, PACC1, PAK4, PAX1, PEF1, PGLYRP4, PGPEP1, PHEX, PIGL, PKLR, PLA2G10, PLEKHH3, POLRMT, POU3F3, PPARG, PPIP5K1, PPP1R7, PPP4R4, PPP6R2, PREB, PRKCE, PSMD5, PTCD1, PTGES2, PTMS,
PYROXD1, QPCTL, RAPSN, RCVRN, RGS12, RHOH, RIMBP2, RNASEH2B, RNF14, RPL21, RPL23A, RPL32, RPS18, RPS2, RPS24, RRAGC, RRH, RUNX1, RUSC2, RUVBL2, RWDD1, RWDD2A, S1PR2, SCAP, SCN8A,
SERPINA1, SETD4, SEZ6L, SIN3B, SLC12A4, SLC13A4, SLC25A10, SLC26A6, SLC35B1, SLC35C1, SOX10, SP100, SPEF1, SQOR, SSTR1, STX7, SUGP1, SUPT5H, SYNM, SZT2, TAPBPL, TAS2R16, TBKBP1, TBL3, TCEAL4,
TCTN3, TF, TIMM50, TLE1, TMCO6, TMED1, TMED9, TMEM121, TMEM8B, TNFRSF25, TNFRSF8, TNK1, TNNI3K, TOPORS, TOR1A, TPSAB1, TRBC2, TRHR, TSPYL2, TTLL5, TUT7, UBE2D4, UBE3A, UBXN6, ULK2,
ULK4, VAMP4, VAV2, VAX2, VPS13D, VPS50, WDCP, WDTC1, WRAP53, WRAP73, WSCD2, XCR1, ZBTB40, ZEB1, ZNF202, ZNF217, ZNF287, ZNF3, ZNF480, ZNF506, ZNF573, ZNF696, ZNF79, ZSCAN32, ZSWIM1

Down-regulated or lower (300):
AAAS, AAGAB, ABCG4, ACAT2, ACBD3, ACSL4, ACTN3, ADAM10, ADCYAP1R1, ADGRE3, AHR, AKAP6, AKT3, ANK1, APPBP2, ARAP1, ARHGEF17, ARK2N, ARL8B, ART4, ASPM, ATF2, ATP2A1, BAZ2A, BCL7B,
BLTP3B, BMP8B, BTN1A1, CALCB, CARD10, CCDC85B, CCNB1, CCND3, CCNH, CCT5, CDC42EP4, CDC45, CDK13, CDKN2D, CDS1, CEBPB, CENPB, CEPT1, CFAP70, CHD7, CHMP1A, CLASP1, CLDN1, CLDN10, CLEC11A,
CLOCK, CLSTN1, CMPK1, COL14A1, COX8A, CRIPT, CRTAP, CSN2, CTCF, CTDSPL, CUL2, CUL3, CUL5, CYCS, CYLC1, CYTH4, DAAM1, DAZAP2, DCP2, DCTN5, DENND3, DGCR5, DLEU2, DLK1, DNAJB12,
DNM1, DOCK9, DPH2, DR1, DSCC1, DSTYK, DUS4L, DVL2, DYNC1LI1, E2F1, ELOVL1, EMD, ENTPD7, ESPL1, ESRP2, EXOC5, FAM131A, FAM149B1, FAM153A, FAM168A, FAM186A, FANCG, FGF23, FLT3LG, FMR1,
FOLR2, FOXE1, FOXF2, FOXN2, FOXRED2, FRMPD1, FRS2, GABARAPL3, GAPVD1, GATAD1, GDI2, GIPC1, GJA5, GLI1, GMEB1, GNA11, GOLGA2P5, GRK6, GRM1, GSTM2, GTF2H5, H2AP, HACD3, HEATR3, HERC3,
HERC4, HIF1A, HMGB1, HTR7P1, ILRUN, IPO7, JMJD6, JRKL, JUN, KCNA4, KCNC1, KIF15, KIF22, KIR2DL1, KLF12, KLHL23, KLHL7, KLK13, KLRK1, KMT2D, KRT75, LHX3, LIMS1, LMTK2, LOC100129648,
LRP10, LYN, MACROH2A2, MAP2K4, MAPK1, MAPK7, MBD2, MDM4, MED14, MELTF, METTL16, MGAT4C, MGST2, MINDY2, MIR622, MIS12, MOXD1, MPDU1, MPL, MPZL2, MRC2, MTNR1B, MUS81, MVK, MYF6,
MYH14, NAA35, NCAPD2, NCAPD3, NECTIN1, NKX6-1, NQO1, NR2C1, OR12D2, OR1F2P, OR7C1, ORC4, OSBPL10, P2RX7, PADI3, PARPBP, PDE3A, PDE4D, PEX3, PGRMC1, PGS1, PHKG2, PIDD1, PIGC, PIK3C2B,
PIK3CA, PIK3R3, PIK3R5, PIMREG, PITPNA, PITPNB, PKD2L1, PKN2, PLEKHA8P1, PNLIP, POLR2B, POLR2K, PPIA, PPM1D, PPP1R12A, PPP5C, PRDM1, PROSER1, PRR14L, PSG11, PTPN14, PTPN21, PUF60, PXN, RALGDS,
RASSF7, RDH8, RECK, REEP5, RFC2, RHOQ, RLF, RNF111, ROCK1, RPS10, RRBP1, RRS1, RUNX2, SCGB2A2, SLC11A1, SLC25A14, SLC52A2, SLC6A2, SMG7, SNRPD3, SORT1, SREBF2, SRPRA, SSH3, SSX7,
STAG3L4, STUB1, STX11, STYXL1, SYNC, TCP11, TEDAR, THRA, TIMCC, TIMM10B, TJP3, TM9SF2, TM9SF3, TMCO1, TMEM106C, TMEM39B, TMEM50A, TNFRSF11B, TNFSF9, TOM1, TOP3A, TPP2, TRDMT1, TUBD1, TVP23B,
TYMS, UBFD1, USO1, USP24, USP46, UTP3, VAMP7, VCPIP1, VIPR1, VOPP1, VPS45, VPS54, WAPL, WAS, XRCC4, YIPF4, YWHAZ, ZBTB14, ZC3H14, ZNF24, ZNF467, ZNF484, ZNF556, ZSWIM8, ZZEF1

Gene list: NEK9 knockdown 96h A375
